Organism: Homo sapiens
Source: CM4AI KOLF21J CRISPRi Gene Perturbation Atlas, Harmonizome

Up-regulated genes (352):
ABCA9, ABCC3, ACRV1, ACTA1, ACTG1, ADAM11, ADAM12, ADAMTS13, ADAT1, ADRA2A, AHSG, AIFM3, ALDH1A2, ALK, ALKAL1, ANKRD65, APOH, AQP7B, ARFGAP1, ARHGAP15, ARHGAP9, ARL14EPL, ARL9, ARMC12, ARPC5L,
ARSF, ART1, ASTL, ATP5F1B, ATP6V0A4, AWAT2, BAALC, BASP1, BCL3, BEND5, BHMT, BLOC1S4, C17orf113, C1orf105, C3orf80, C4orf51, C7orf78, C8orf48, CA9, CALM3, CAPN10, CASQ1, CBR3, CC2D2B, CCDC183,
CCER2, CCL19, CCL27, CD7, CD70, CDK20, CENPW, CERK, CFAP119, CGB3, CHAD, CHGB, CHRD, CHRM4, CHRNA9, CHTF8, CIROZ, CLIC2, CNEP1R1, COL6A2, CRABP1, CRX, CRYBB2, CSF3R, CSRNP1,
CSTA, CSTL1, CYC1, CYP2C18, CYP7B1, CYSLTR1, DONSON, DRD3, ECT2L, EEF1A1, EPOP, ERICH6B, ERLIN2, FAM110D, FAM181B, FASTKD4, FBL, FBLN5, FBXO40, FCSK, FGF16, FHIP2B, FHL2, FKBP6, FMO3,
FOXH1, FOXI3, FOXP3, FRAS1, FRMPD1, FTH1, GDPD4, GJA5, GLUD2, GOLGA8K, GPC2, GPNMB, GPR162, GPR37L1, GPRC6A, GPRIN2, GPT2, GREP1, GSPT1, GSTP1, GSTT2, H2BC17, H4C2, HEPACAM, HIGD2A,
HLF, HMGCS2, HPRT1, HS3ST1, HSD17B1, HSPB2, HSPB8, IFFO2, IFI35, IFITM1, IGF1, IGFL3, IL16, IL17D, IL18R1, IL31RA, IL37, INSM1, IRF5, IRF7, ITGB7, ITPKA, KANK3, KCNA3, KCNS3,
KCTD21, KLK5, KLRF1, KRT81, LAX1, LCN2, LEF1, LEPR, LGALS9, LMOD3, LSMEM2, LYPD3, MADCAM1, MAEL, MAP1LC3A, MAP1LC3B2, MARCHF11, MATN1, MBNL2, MEDAG, MEIKIN, MFAP4, MGAM, MGST3, MINAR1,
MIXL1, MMD2, MOSPD1, MRPL32, MRPL43, MS4A4E, MTCH1, MTNR1A, MUC20, MUSTN1, MYADML2, MYO15A, MYO18B, NACA, NAP1L3, NBPF15, NBPF20, NCR3LG1, NDUFAF4, NDUFB1, NKX2-6, NOTO, NOX1, NPIPB13, NPTX2,
NR0B1, NTSR1, OAF, OAZ3, OFD1, OR13A1, OR52E5, OSTN, OTOG, OXR1, PADI6, PANO1, PANX2, PCDHGA11, PCOLCE, PGRMC1, PIGA, PIK3AP1, PIWIL2, PLA2G5, PLXNA1, PNCK, PNMA5, PNMA8B, POLR1F,
POU5F1, PPP2R2A, PPP3CB, PRDM1, PRDM12, PRDM6, PRDX1, PRDX2, PRMT1, PRR23A, PSD4, PSMB2, PSORS1C2, PSTPIP1, PTBP1, PTGR3, PTH2R, R3HDM1, RAB27B, RAD9B, RAN, RASL10A, RBFA, RBM20, RBM24,
RHOBTB1, RNASE4, RNF222, RNF7, RPL27, RPL36AL, RPL37A, RPL7, RPS10, RPS13, RPS27A, RSPO2, RTN4R, S100A11, S100A13, SCN2A, SELE, SERPINA5, SFMBT2, SHISA5, SIGLEC15, SIT1, SIX1, SKIDA1, SLC16A13,
SLC25A5, SLC46A2, SLC4A1, SLC6A4, SLCO1C1, SMIM45, SMOC1, SOX30, SPACA9, SPCS1, SSTR5, STAB1, STX3, STX7, SULT1A2, SYT5, SYTL2, SYTL3, SYTL4, TARM1, TBC1D21, TBCB, TCEAL4, TEX101, TEX11,
TEX29, THBS2, TLL1, TM6SF2, TMEM101, TMEM176B, TMEM204, TMEM38A, TMEM9B, TMPRSS13, TMX1, TNFRSF1B, TNN, TRHR, TSGA13, TSLIG1, TTBK1, TUBGCP2, UBE2E2, UBXN2A, UCMA, UNC45B, UQCRC2, USP6, VPREB3,
VPS29, WDR18, WDR87, WFDC2, WSCD1, YIF1B, YY2, ZBBX, ZBTB42, ZC2HC1B, ZC3H11C, ZC3H12A, ZFHX4, ZFP69B, ZIC1, ZMAT3, ZMYND10, ZMYND15, ZNF14, ZNF25, ZNF284, ZNF449, ZNF454, ZNF521, ZNF534,
ZNF772, ZNF831

Silenced gene: ACTR6
